# Pentamidine (isethionate)_SW 1088

Organism: Homo sapiens
Source: Harmonizome dataset Tahoe Therapeutics Tahoe 100M Perturbation Atlas
Set type: drug perturbation
Association: gene-drug perturbation associations by differential expression of gene following drug perturbation
Measurement: gene expression by RNA-seq

Pentamidine (isethionate) perturbation in SW 1088 cell line (Tahoe Therapeutics)

Increased expression (100):
ERRFI1 IGFBP3 BACE2 PRELID2 ANKRD11 NRXN3 HSPA5 FAM13A KAZN EGFR SLC4A7 ANLN AKAP9 MT2A GBE1 LIMS1 PTPN12 RTN4 HSP90AB1 DDX1 AGAP1 PRKRIP1 SAMD4A VCL VMP1
TMEM165 ZMYND8 INSIG2 ITGA2 ATXN1 TIMP3 ATP13A3 HSP90AA1 NUDCD3 COPB1 SEC24A HNRNPC HDAC9 OSMR SRGAP1 YEATS2 GOLGA4 UBE2H HMGB2 SETBP1 RSRC2 DYNC2I1 RASA3 RABGEF1 AFF4
LRBA TOP2A CIRSR GPC6 ETV6 ARRDC3 TNRC18 THSD4 HELZ CFDP1 NKD1 SMARCC1 SND1 SOX5 HNRNPH1 RPS8 XRCC5 UGCG TMED4 PFKP AHR WDR41 SRRM1 ERO1A HIP1
ARHGAP24 SEC22A PALM2AKAP2 FNDC3B HIVEP2 RND3 FBXW7 MBD5 VIRMA SLC25A37 TPI1 TNIP1 RBPJ FAM20C VIM MCFD2 FAM107B GMDS TRIOBP SLC25A2 YWHAQ PRKCA PPP1R15A ITSN2 IMMP2L

Decreased expression (100):
GAPDH SPARC COL1A1 FN1 B2M MAP1B TGFBI COL1A2 TENT5A COL6A1 ELL2 CYP1B1 NDRG1 SMAD3 TMSB10 FTH1 LGALS1 PKM HMGA2 CCNI LOX ACTG1 HLA-B FTL COL5A2
SERPINE1 COL6A3 AP3B1 LDHA MAP4K4 NF1 BASP1 CD109 PSD3 S100A10 HMGB1 RPL34 POTEF ALCAM P4HA1 SLC2A3 RIGI EGR1 RPS14 ITGA5 GNAS PTMA SEPTIN7 TNNC1 BSG
SLC8A1 RALY PDE4D SLC25A3 ESYT2 MT1X TAGLN2 MSN S100A6 ZBTB20 IGFBP7 TANK F3 SF3B3 PABPC1 MMP2 H3-3B CALR UBE2D2 TUBB TIMP2 ANO6 LAMC1 IFIT2 ERCC6L2
HIVEP3 ROBO1 ELP2 TMEM167A PRPF40A CST3 UBC LPP FNBP1 ZFAND3 DDX50 LMAN2 CARD16 C2CD2 CKAP4 SMG1 KIAA1217 CCSER2 VEGFA TFDP2 FYN UGP2 VCAN PIAS1 EIF3D
